A549 BOSUTINIB 10NM 24H
Homo sapiens, Enrichr library Sciplex Drug Perturbation Signatures 2025

Set type: genes differentially expressed after treatment with a drug or compound
Resource: https://jaspar.elixir.no/

Up-regulated or higher (499):
DLGAP4, AKR1C3, MGST1, PTMS, RBL1, SPSB1, CKAP4, EIF3H, FAF1, PKM, TPI1, NFATC2IP, LRP8, ARPC2, RNF213, TIMP2, EIF3I, SLC31A1, RANBP2, NUP160, B4GALT5, FTH1, CORO1C, SLC3A2, DEK,
PLEKHA6, MAP1B, CD151, RPL5, KIF20B, POLR2L, CLASP2, HSPA5, ZFYVE21, CATSPERB, DNMBP, ITGAV, GAPDH, USP53, GIPC1, CSTF3, ARRB2, DIAPH2, GPC6, TMEM245, SSH2, PFN1, MTDH, DNA2, YLPM1,
WAPL, COX8A, RPS6KB1, USP32, TNFSF15, TRPM7, NCAPG2, FLNB, SLC41A2, TXNRD1, DCTN1, PPP6R2, SENP1, IMP4, CYBA, RHOBTB1, SEC23IP, FTO, GAN, FAM222B, MPG, TOMM6, EEF1D, FRAS1, AK1,
UBTF, RFX3, LDHB, KRT81, NUAK1, TUBGCP5, SYNE2, HNF1A, SLC7A5, VPS35, ABTB2, LMF2, S100A10, IDH1, AP1S3, BABAM2, EEA1, SUZ12, ZNFX1, MCPH1, HNRNPC, SNRPE, FAM13B, BBX, SMYD3,
PTBP2, SH3D19, SIPA1L1, PITPNC1, GSK3B, FARP2, AGR2, CACNA2D1, MAPKAP1, MAP2K1, CENPF, NFE2L2, GPHN, SPAG16, NUP188, PNKP, CYTH3, ANO10, RPS20, XPO1, PLEKHA7, ANXA1, LOC112694756, TRABD, SETD2,
PRIM2, PIR, RCC1, ITFG1, ITPRIPL2, TM9SF4, TM7SF3, EHMT1, FARS2, CREBBP, TBC1D5, KIF5B, GSTP1, BCL2L1, PAFAH1B1, TRAF3, TNPO3, PRKAR2A, GON4L, PCOLCE2, TMEM131, BMPR1A, ARHGDIA, DPP9, RCOR1,
CENPP, LTAP1, RAD9A, IDE, M6PR, AKR1C2, SAMD8, RALA, RPS21, TXN2, SSRP1, PHACTR4, RPL22, ITGA3, RNGTT, MAGT1, AGO3, EIF3K, IGF2BP1, SUGP2, TBC1D9B, CTPS1, PPCDC, COX6C, ZC3H3,
PACSIN2, CNTN1, INTS7, RRM1, RAD51B, TACC3, MAPK14, IWS1, RBMX, CARMIL1, MARK3, MBNL1, CCT2, TBXAS1, HDGF, LAMB1, FMN1, RPL31, CAPRIN1, EIF4G1, PMEPA1, CHCHD2, SKAP2, MUSK, RNF111,
SON, PBX1, NAP1L1, CEP128, MTHFD1, BOD1L1, CBX3, COL4A4, NCOR2, USP48, BRK1, C1QBP, USP47, UQCRC1, KPNB1, MKI67, PAIP1, PPP2R5C, CLN6, CHD3, ELAVL1, PTPRM, DST, TRAM1, RPS6,
CLEC16A, ATP2B1, PSMA4, PRELID1, ZDHHC20, NIPBL, RFC2, PCBD1, RPS27A, ARID2, PLS1, GNAS, SUPT16H, PRR11, PPP2R5E, SND1, AVL9, VEZF1, ALDH1A1, EPRS1, RPL10A, TRIP12, NUP107, INTS9, DDX56,
PSMD8, ACTN1, ALCAM, KDELR1, AREG, ENO1, TASP1, PPP4R3B, KATNBL1, MYDGF, NSD2, UPF3A, NOXA1, KDM4C, KHSRP, SLC12A2, CENPB, MCM6, RCN1, GDI1, VPS53, CLPTM1, AGO2, S100A4, CBX5,
HSPD1, IFT88, CHFR, CEP350, DNM2, KCNN4, RNF138, ASPH, FOXK2, ANKRD27, SASS6, PLD5, TLK1, RPL37A, GTF2I, TUBB, SLC25A21, ARL4C, RPS8, TLK2, EIF3A, CELSR1, CENPI, PEAK1, COXFA4,
DZIP1, NOL8, PSD3, TPR, MAML3, DHX33, GPATCH4, PIGS, TGFBRAP1, SERTAD2, VMP1, BLTP2, TPT1, S100A6, FTL, B4GALT4, KPNA4, INVS, TUBA1B, THOC2, NDC1, SART3, TAGLN2, ZMAT4, MAP4K3,
TKT, PRDX1, TOP2A, IQGAP1, RSRC1, YWHAE, TRIM28, POLK, NUMB, FBXO28, PRKDC, ABHD2, RPLP2, TAX1BP1, NCAPD2, BRIP1, NUCKS1, KRT18, EEF2, EXOC6, WDR1, HERC4, TBC1D9, ITSN1, CDKAL1,
GAPVD1, BMP1, LGR4, STIP1, STRBP, CCND1, PRAG1, POLE, HUWE1, ADAM9, FANCA, FAM117B, ALDH3A1, SNTB2, CTNNB1, DPYSL2, KMT2A, NUP214, UBR3, FOXM1, BRCA1, CNOT4, SNRPD2, QSER1, SETD5,
CDYL, PPP6C, PLEKHA5, IGF2BP3, GINS4, EP400, DNAJC1, UBE3B, FLYWCH1, MAGI3, LYN, PCYOX1, GANAB, CFAP44, MED14, NLK, PSMD2, AHNAK2, CEMIP, STK32B, PSMD1, EEF2K, MRC2, CAVIN1, ANKRD11,
NCOA6, PKN2, KDM2A, RERE, CKAP5, TMEM120B, ADAM15, GYG2, PPP1R12A, ZNF43, GFOD1, SPPL3, RPL32, GIGYF2, CALM2, NF2, DERL1, KTN1, UNKL, KAT6A, TSPAN15, RAB31, NBEAL1, ACTG1, RPS25,
NQO1, TTC7A, HSP90AA1, EPAS1, ASXL2, RPLP1, WWC1, C5, CCND3, ZFYVE28, HSP90AB1, WNK1, MPZL1, DIPK1A, RPL39, MTIF2, GRB2, ATRX, COPS3, PHAX, PRKD2, CDCA4, REV3L, NRP1, TRIM16,
LMNA, CDC42BPA, ACTR2, PARP6, SLC1A5, RPS16, MAVS, ARID1A, CUL2, SRP72, INTS6, ASH2L, AP3B1, DNM1, ENAH, RPS10, FLNA, KIAA0319, MAP7, CSPP1, OAZ1, PDIA3, SF3B2, FARP1, LONP2,
NCOA1, CALR, EFL1, HACD3, PDE4B, EEF1B2, ENOPH1, NT5C3A, GNB1, KCTD1, HMGA1, AEBP2, CRLF3, NKAIN3, AKR1B10, GPR39, RNF215, ABCC2, PPIG, SCARB1, HM13, CXXC1, CSDE1, MRPS35

Down-regulated or lower (498):
AARS1, ABCC1, ABCC3, ABCC4, ABHD18, ACBD6, ACTN4, ADGRG6, AGAP1, AKAP12, AKAP13, AKAP9, AKR1B1, AKR1C1, AKT3, ALG13, ANKRD12, ANKS1A, ANXA4, APBB2, APP, ARB2A, AREL1, ARFGEF1, ARFGEF2,
ARHGAP21, ARHGAP26, ARHGAP35, ARHGAP5, ARHGEF28, ARIH1, ARL15, ARL6IP6, ARPP19, ATL2, ATP1B3, ATRN, ATXN3, AURKAIP1, AUTS2, AVPI1, B4GALT1, BAIAP2L1, BAX, BAZ2B, BCAS3, BCL11B, BICC1, BICDL1, BICRAL,
BIRC6, BLTP3A, BMERB1, BMPR1B, BMPR2, BNIP2, BPTF, BTBD9, BTF3L4, CA12, CACNA1D, CAMK2D, CAPNS1, CCDC125, CCDC57, CCNT2, CD59, CDC27, CDR2, CDS2, CEACAM6, CELF1, CEP170, CERS6, CHKA,
CHMP1A, CLIP1, CLNS1A, CNKSR3, CNTNAP3, CNTNAP3B, COBL, COMMD10, CP, CPEB2, CPEB4, CRACD, CRIM1, CRK, CSGALNACT1, CTSD, CTTN, CUL4A, CUX1, CYB5B, CYP24A1, CYRIB, CYSTM1, DAPK1, DAPK2,
DDX46, DENND4A, DHDDS, DHX32, DHX9, DNAAF9, DNAH14, DNAJC7, DOCK1, DPP8, DPY19L1, DTNB, EDN1, EEF1A1, EEIG1, EGLN1, EHBP1, EIF2AK4, EIF3D, EIF4B, EIF4G3, ELF3, ELL2, ELMO1, EML4,
ENOX2, ENSA, EPB41L1, EPS8, ERC1, ERC2, EREG, ERRFI1, EVA1C, EXOC6B, FAF2, FAM133B, FAM135A, FAM177A1, FBXL2, FBXO17, FCGBP, FCHSD2, FGFR1, FILIP1, FLVCR1, FN1, FNDC3B, FOCAD, FOSL2,
FOXN3, FOXO1, FOXP1, FSTL4, GATAD2B, GBE1, GCNT3, GFM1, GMDS, GNE, GOLGA4, GOSR1, GPATCH8, GPCPD1, GPR135, GPRC5A, GRAMD1B, GRIN2D, GTF2F1, GTF2IRD1, HCFC1, HDAC8, HDLBP, HEATR5B, HERC2,
HGD, HILPDA, HIP1, HIPK2, HIPK3, HMOX1, IBTK, IGBP1, IL13RA1, IL18, ILF3, ILKAP, IMMT, IPO7, ITGB1, ITGB4, ITGB5, ITSN2, JMJD1C, JPT1, JUP, KCMF1, KIAA0319L, KIDINS220, KIF13B,
KIF1C, KIFC3, KLF5, KLHDC10, KLHDC4, KYNU, LANCL1, LARGE1, LARP1B, LDHA, LDLRAD3, LEPROT, LIMCH1, LMBR1, LMTK2, LPGAT1, LPP, LRMDA, LRP10, LRRC23, LRRFIP1, LRSAM1, LSM14A, LTN1, LUC7L,
MAP3K14, MAP3K8, MED29, METTL16, METTL8, MGLL, MICU1, MISP, MLPH, MON2, MRPL13, MTHFD1L, MUC5AC, MUC5B, MYCBP2, MYH10, MYO15B, MYO1E, MYO5A, MYO5C, MYO9B, N4BP2L2, NAMPT, NBAS, NCEH1,
NCKAP1, NF1, NFAT5, NFIB, NFX1, NHSL1, NINL, NLN, NONO, NOSTRIN, NPTN, NR1D2, NR4A2, NR6A1, NRCAM, NRDC, NRG1, NRIP1, NSD1, NSMCE2, NTN4, NTRK3, OGA, PALS2, PAPPA,
PARD3, PATJ, PAWR, PCBD2, PCNP, PDCD4, PDE10A, PDE3A, PDE4D, PDE6D, PDE7A, PDE7B, PDGFD, PDPR, PDXK, PELI2, PERP, PFKFB3, PHIP, PHLDB2, PHPT1, PICALM, PIK3C2A, PIK3C2B, PIN4,
PLA2G4A, PLCB1, PLCB4, PLIN4, PLPP1, POLR1A, POLR2A, PPARG, PPHLN1, PPP1R9A, PRDX3, PRELID2, PRKCA, PRKCE, PRKCSH, PROC, PRPF3, PRPSAP1, PSEN1, PSMD12, PSME3IP1, PTEN, PTER, PTGR1, PTPRF,
PTPRG, PTPRJ, PUS7, RAB1A, RALGAPA1, RALY, RANBP9, RAP1B, RAP1GAP2, RAPH1, RARS1, RASEF, RB1CC1, RBBP8, RBFOX2, RBFOX3, RBM15, RBM6, RBMS1, RBSN, RC3H1, RHOF, RIMKLB, RIN2, RIOK3,
RNF115, RNF13, RNF19A, RNF217, RORA, RPL12, RPL23A, RPL38, RPL8, RPN1, RPN2, RPRD2, RPS18, RPS3, RPTOR, RRAS2, RSL1D1, RUSC2, SBNO1, SCAMP1, SCD, SCN8A, SDCCAG8, SEC11A, SELENOF,
SEMA3C, SEPTIN11, SERINC5, SETBP1, SF3B1, SFXN5, SGCD, SH3BGRL, SHANK2, SHLD1, SHLD2, SHPRH, SHTN1, SIK2, SLC25A2, SLC2A3, SLC35E1, SLC38A9, SLC7A6, SMAD2, SMAP1, SMARCA1, SMARCC1, SMC5, SMIM14,
SNRNP200, SOAT1, SPAG1, SPATA17, SPATA6L, SPG11, SPG7, SPIDR, SQSTM1, SREBF2, SRPK1, SRRM2, SRSF10, SRSF4, SSBP3, SSH1, SSR1, ST6GAL2, STAT6, STIM1, STK38, STRN3, STXBP5, SUCLG2, SYNRG,
SYT1, TACC2, TAOK3, TBC1D8, TBK1, TBL1X, TEAD1, TFPI, TGFBI, THADA, THRB, THSD4, THUMPD2, TIMP1, TM4SF4, TM9SF3, TMBIM6, TMC5, TMED10, TMEM117, TMEM181, TMEM97, TNRC18, TNRC6B, TNS3,
TOM1L2, TOP2B, TP63, TPRG1, TRA2A, TRAPPC9, TSC22D1, TSPAN14, TXNDC12, UACA, UBAP2, UBE2H, UBE3C, UBR4, UEVLD, UGDH, UPF2, UQCRH, URI1, USP25, USP3, USP4, USP8, USP9X, VAPA,
VCAN, VCL, VDAC2, VPS13C, VWA8, WDPCP, WDR20, WDR82, WWOX, WWP2, XIAP, ZBTB20, ZBTB4, ZFC3H1, ZNF146, ZNF207, ZNF251, ZNF33A, ZNF638, ZNF644, ZSWIM7, ZYG11B, ZZEF1
